CPC006 HCC515 6H-zm 336372-102.71
Homo sapiens, Enrichr library LINCS L1000 Chem Pert

Set type: genes differentially expressed after treatment with a drug or compound
Resource: https://clue.io/

Up-regulated or higher (48):
TLE6 RTN3 ADAP1 DYRK1B DOCK6 GET1 KIF5C ATP7A DKK3 APOE ITGA7 CWC25 DICER1 AURKA TRIM13 UBQLN2 NALF2 ARL2BP C5 RBCK1 P2RY14 ALPK1 HSD17B11 C10orf95 SYNE2
CD4 ATXN2L FAM120A EMC7 DLEC1 ZNHIT2 CLN8 ZNHIT6 CCKBR MNAT1 WDR26 RMC1 BAP1 ATP2C1 PHKB FGF5 ZNF79 ZNF783 ALG8 PPP2R3C APOC4 RAC2 DGCR11

Down-regulated or lower (45):
CNIH1, LARP1, CD81, ASGR1, IER3IP1, APEH, RRP1B, DTNA, ADAMTS8, BMAL1, HSPG2, DMD, TUBB6, FRZB, RAP2A, FHL2, SLC19A4P, OR10J1, MPP3, LDAH, EGFL6, ACSL1, BZW1, HMBS, DBR1,
ZNF862, EHD2, KIR3DL1, CLN3, WASHC4, AMDHD2, DPYSL4, ABCF1, LHX1, H2BC8, ZNF821, PRKCI, BIRC3, ANKRD12, RFC2, PMVK, LINC00115, C3, HAVCR1, KXD1
